Organism: Homo sapiens
Source: CM4AI KOLF21J CRISPRi Gene Perturbation Atlas, Harmonizome

Up-regulated genes (202):
ACKR5, ACOX2, ADAM2, ADGRE3, AK9, ANKK1, AOC1, APLN, ARHGAP36, ARID3B, ARSA, ASCL5, ATP13A5, B4GALNT2, BEAN1, BIRC3, BOD1L2, BTG4, BTK, C19orf67, C1QTNF1, C2orf66, C5AR2, CALR3, CAPS,
CASP5, CASQ2, CAV3, CBLC, CCDC159, CCDC85A, CCL27, CCN3, CCR4, CCR9, CD27, CD274, CDC7, CFAP161, CFB, CLDN2, CLPP, CNR2, COG4, COLEC10, COX6A2, DEPP1, DNTT, DUSP9, EFCAB12,
EYA3, FAM167A, FAM229A, FGF9, FHL5, FPR2, FSCN3, G6PD, GAL3ST2, GALR2, GATA6, GBP4, GCKR, GJB1, GMFG, GOLGA8T, GPR25, GPR61, GPX8, H2AC1, HIC1, HLF, HNRNPR, HTD2, IK,
IL17C, IL6, ITGB3, KCNA1, KCNV1, KLK5, KMO, KRT17, LAMB3, LANCL3, LCN12, LDB3, LRRC26, LRRC46, LRRC72, MAGEA3, MAGEA4, MAGIX, MAMLD1, MAPK11, MCCD1, MCPH1, MEIOSIN, MIP, MOGAT3,
MORN5, MRGPRE, MROH5, MS4A6E, NACA2, NSG2, ODF1, OPTC, OR10A3, OR2A1, OR2A14, OR2AT4, OR51L1, ORAI3, ORM2, OSBPL10, PARP3, PCDHGA3, PDPN, PDZD9, PHACTR3, PHF24, PITX2, PKD2L1, PMP2,
POTEJ, PPP1R27, PPP1R42, PRH1-TAS2R14, PRR15L, PRR4, PTGFR, PUS10, QNG1, QTMAN, R3HDML, RAB36, RAB7B, RAG2, RASL10A, RGS9BP, S100A2, SENP8, SERTM2, SFXN3, SIAE, SIGMAR1, SIM2, SKA1, SLC25A31,
SLC38A3, SLC39A12, SLC39A9, SLC44A4, SLC6A1, SMPX, SNAI2, SNTB2, SOSTDC1, SOX1, SP140, SPATA25, SPATA3, SPATA31H1, SQOR, SRA1, STARD6, STMND1, SUCLG2, SULT6B1, TAPBPL, TBATA, TBC1D28, TCEA3, TDRD6,
TEX13C, TFEB, THPO, THRSP, TM4SF19, TMEM119, TMEM150B, TMEM225B, TMIGD3, TMPRSS13, TNNT1, TREML2, TRPC7, TTI1, TTLL10, TXLNB, UBA7, VSTM5, VSX2, WDR1, WNT11, ZC3H11B, ZNF134, ZNF451, ZNF541,
ZNF586, ZNF705A

Silenced gene: DAZAP2
